Gene set: BI-78D3_LS 180
Species: Homo sapiens
Database: Harmonizome dataset Tahoe Therapeutics Tahoe 100M Perturbation Atlas
Description: BI-78D3 perturbation in LS 180 cell line (Tahoe Therapeutics)
Set type: drug perturbation
Association: gene-drug perturbation associations by differential expression of gene following drug perturbation
Measurement: gene expression by RNA-seq

Increased expression (100):
- HSP90AA1 (heat shock protein 90 alpha family class A member 1)
- SLC12A2 (solute carrier family 12 member 2)
- ATP1B1 (ATPase Na+/K+ transporting subunit beta 1)
- FAT1 (FAT atypical cadherin 1)
- IFIT2 (interferon induced protein with tetratricopeptide repeats 2)
- RPL12 (ribosomal protein L12)
- RPL18 (ribosomal protein L18)
- DSPP (dentin sialophosphoprotein)
- LDHA (lactate dehydrogenase A)
- EZR (ezrin)
- RPS12 (ribosomal protein S12)
- HSP90AB1 (heat shock protein 90 alpha family class B member 1)
- RPLP0 (ribosomal protein lateral stalk subunit P0)
- LOC102724023 (glutamine amidotransferase class 1 domain containing 3B)
- SOX9 (SRY-box transcription factor 9)
- NPM1 (nucleophosmin 1)
- PDE4D (phosphodiesterase 4D)
- AFF1 (ALF transcription elongation factor 1)
- LMO7 (LIM domain 7)
- KLF6 (KLF transcription factor 6)
- B2M (beta-2-microglobulin)
- EPCAM (epithelial cell adhesion molecule)
- ASPH (aspartate beta-hydroxylase)
- LGR4 (leucine rich repeat containing G protein-coupled receptor 4)
- RPS19 (ribosomal protein S19)
- RPL26 (ribosomal protein L26)
- SLCO1B3 (solute carrier organic anion transporter family member 1B3)
- RPS4X (ribosomal protein S4 X-linked)
- KRT8 (keratin 8)
- FOXP1 (forkhead box P1)
- AHNAK (AHNAK nucleoprotein)
- RPL36 (ribosomal protein L36)
- RPL32 (ribosomal protein L32)
- SON (SON DNA and RNA binding protein)
- LOC112694756 (uncharaterized LOC112694756)
- CDC42BPA (CDC42 binding protein kinase alpha)
- DDX5 (DEAD-box helicase 5)
- ZNF292 (zinc finger protein 292)
- PGK1 (phosphoglycerate kinase 1)
- ZC3HAV1 (zinc finger CCCH-type containing, antiviral 1)
- EIF4G2 (eukaryotic translation initiation factor 4 gamma 2)
- IRF2BP2 (interferon regulatory factor 2 binding protein 2)
- GAREM1 (GRB2 associated regulator of MAPK1 subtype 1)
- TGFBR3 (transforming growth factor beta receptor 3)
- ANO6 (anoctamin 6)
- ZFP36L2 (ZFP36 like 2 zinc finger CCCH-type)
- DSG2 (desmoglein 2)
- LGALS3 (galectin 3)
- RPLP1 (ribosomal protein lateral stalk subunit P1)
- CTNNB1 (catenin beta 1)
- PTPRR (protein tyrosine phosphatase receptor type R)
- PDZD8 (PDZ domain containing 8)
- CBX3 (chromobox 3)
- CSDE1 (cold shock domain containing E1)
- MUC13 (mucin 13, cell surface associated)
- ARHGAP21 (Rho GTPase activating protein 21)
- HSPD1 (heat shock protein family D (Hsp60) member 1)
- EREG (epiregulin)
- CLCN3 (Cl-/H+ antiporter 3)
- CADPS (calcium dependent secretion activator)
- PRRC2C (proline rich coiled-coil 2C)
- SOX4 (SRY-box transcription factor 4)
- YBX3 (Y-box binding protein 3)
- SHROOM3 (shroom family member 3)
- CALM1 (calmodulin 1)
- EMP1 (epithelial membrane protein 1)
- TRPS1 (transcriptional repressor GATA binding 1)
- SAMD12 (sterile alpha motif domain containing 12)
- KLF5 (KLF transcription factor 5)
- ITGA2 (integrin subunit alpha 2)
- NFKBIA (NFKB inhibitor alpha)
- TBC1D5 (TBC1 domain family member 5)
- TPI1 (triosephosphate isomerase 1)
- SCARB2 (scavenger receptor class B member 2)
- ATP2B1 (ATPase plasma membrane Ca2+ transporting 1)
- ALCAM (activated leukocyte cell adhesion molecule)
- NAALADL2 (N-acetylated alpha-linked acidic dipeptidase like 2)
- PARD3B (par-3 family cell polarity regulator beta)
- STT3B (STT3 oligosaccharyltransferase complex catalytic subunit B)
- YWHAZ (tyrosine 3-monooxygenase/tryptophan 5-monooxygenase activation protein zeta)
- ANK3 (ankyrin 3)
- SYNE2 (spectrin repeat containing nuclear envelope protein 2)
- PPP3CA (protein phosphatase 3 catalytic subunit alpha)
- CEMIP (cell migration inducing hyaluronidase 1)
- LPP (LIM domain containing preferred translocation partner in lipoma)
- VPS13B (vacuolar protein sorting 13 homolog B)
- ERBIN (erbb2 interacting protein)
- PHF3 (PHD finger protein 3)
- CDH17 (cadherin 17)
- RPL7 (ribosomal protein L7)
- MYCBP2 (MYC binding protein 2)
- TXNIP (thioredoxin interacting protein)
- ITPR2 (inositol 1,4,5-trisphosphate receptor type 2)
- RPL30 (ribosomal protein L30)
- SPIDR (scaffold protein involved in DNA repair)
- MBNL1 (muscleblind like splicing regulator 1)
- RPL21 (ribosomal protein L21)
- RPL17-C18orf32 (RPL17-C18orf32 readthrough)
- PTBP3 (polypyrimidine tract binding protein 3)
- USP6NL (USP6 N-terminal like)

Decreased expression (100):
- MUC6 (mucin 6, oligomeric mucus/gel-forming (gene/pseudogene))
- HSP90B1 (heat shock protein 90 beta family member 1)
- PTMA (prothymosin alpha)
- HSPA5 (heat shock protein family A (Hsp70) member 5)
- MUC5AC (mucin 5AC, oligomeric mucus/gel-forming)
- NDRG1 (N-myc downstream regulated 1)
- ACTG1 (actin gamma 1)
- P4HB (prolyl 4-hydroxylase subunit beta)
- TPM4 (tropomyosin 4)
- GFPT1 (glutamine--fructose-6-phosphate transaminase 1)
- RPL35A (ribosomal protein L35a)
- NPSR1 (neuropeptide S receptor 1)
- VCL (vinculin)
- S100P (S100 calcium binding protein P)
- GAPDH (glyceraldehyde-3-phosphate dehydrogenase)
- AREG (amphiregulin)
- GOLGA4 (golgin A4)
- GMDS (GDP-mannose 4,6-dehydratase)
- PDIA3 (protein disulfide isomerase family A member 3)
- TNS4 (tensin 4)
- RPS29 (ribosomal protein S29)
- TPT1 (tumor protein, translationally-controlled 1)
- POTEF (POTE ankyrin domain family member F)
- HERPUD1 (homocysteine inducible ER protein with ubiquitin like domain 1)
- IER3 (immediate early response 3)
- MUC5B (mucin 5B, oligomeric mucus/gel-forming)
- FTH1 (ferritin heavy chain 1)
- AGR2 (anterior gradient 2, protein disulphide isomerase family member)
- RAB1A (RAB1A, member RAS oncogene family)
- MT2A (metallothionein 2A)
- SETD5 (SET domain containing 5)
- HM13 (histocompatibility minor 13)
- BTBD9 (BTB domain containing 9)
- EGR1 (early growth response 1)
- ATP5F1B (ATP synthase F1 subunit beta)
- ERO1A (endoplasmic reticulum oxidoreductase 1 alpha)
- IARS1 (isoleucyl-tRNA synthetase 1)
- RAB6A (RAB6A, member RAS oncogene family)
- TFF1 (trefoil factor 1)
- DNAJC3 (DnaJ heat shock protein family (Hsp40) member C3)
- PNISR (PNN interacting serine and arginine rich protein)
- SEC31A (SEC31 homolog A, COPII component)
- POLR2A (RNA polymerase II subunit A)
- CALR (calreticulin)
- RPS23 (ribosomal protein S23)
- FTL (ferritin light chain)
- RPL13A (ribosomal protein L13a)
- AGAP1 (ArfGAP with GTPase domain, ankyrin repeat and PH domain 1)
- TBC1D22A (TBC1 domain family member 22A)
- RBPJ (recombination signal binding protein for immunoglobulin kappa J region)
- PPIB (peptidylprolyl isomerase B)
- TTC3 (tetratricopeptide repeat domain 3)
- PDIA6 (protein disulfide isomerase family A member 6)
- MON2 (MON2 regulator of endosome-to-Golgi trafficking)
- TAF15 (TATA-box binding protein associated factor 15)
- UBA6 (ubiquitin like modifier activating enzyme 6)
- AKAP9 (A-kinase anchoring protein 9)
- RPS13 (ribosomal protein S13)
- RPS6KA5 (ribosomal protein S6 kinase A5)
- VEGFA (vascular endothelial growth factor A)
- UBC (ubiquitin C)
- NUPR1 (nuclear protein 1, transcriptional regulator)
- TFF3 (trefoil factor 3)
- IBTK (inhibitor of Bruton tyrosine kinase)
- AP3B1 (adaptor related protein complex 3 subunit beta 1)
- MCTP2 (multiple C2 and transmembrane domain containing 2)
- RPL9 (ribosomal protein L9)
- BRD2 (bromodomain containing 2)
- RABGEF1 (RAB guanine nucleotide exchange factor 1)
- GNB1 (G protein subunit beta 1)
- RPS8 (ribosomal protein S8)
- RCOR1 (REST corepressor 1)
- DNM2 (dynamin 2)
- MAP1LC3B (microtubule associated protein 1 light chain 3 beta)
- NUCB2 (nucleobindin 2)
- NKTR (natural killer cell triggering receptor)
- SEC24D (SEC24 homolog D, COPII component)
- COG5 (component of oligomeric golgi complex 5)
- RPL31 (ribosomal protein L31)
- GDF15 (growth differentiation factor 15)
- TMEM41B (transmembrane protein 41B)
- FBXO11 (F-box protein 11)
- FDPS (farnesyl diphosphate synthase)
- PPDPF (pancreatic progenitor cell differentiation and proliferation factor)
- HILPDA (hypoxia inducible lipid droplet associated)
- CYB5R3 (cytochrome b5 reductase 3)
- ITGB4 (integrin subunit beta 4)
- WSB1 (WD repeat and SOCS box containing 1)
- HMGB1 (high mobility group box 1)
- MAP4 (microtubule associated protein 4)
- DLGAP1 (DLG associated protein 1)
- KDM4C (lysine demethylase 4C)
- SLC7A1 (solute carrier family 7 member 1)
- TUBB4B (tubulin beta 4B class IVb)
- TMSB10 (thymosin beta 10)
- SELENOK (selenoprotein K)
- MYH14 (myosin heavy chain 14)
- FOSL1 (FOS like 1, AP-1 transcription factor subunit)
- GNAS (GNAS complex locus)
- RPS11 (ribosomal protein S11)
